Organism: Homo sapiens
Source: Enrichr library HDSigDB Human 2021
Set type: gene signatures collected for Huntington's disease research
Resource: https://www.hdinhd.org/

Genes (91):
- RGS5 (regulator of G protein signaling 5)
- VCAN (versican)
- CPEB1 (cytoplasmic polyadenylation element binding protein 1)
- ALK (ALK receptor tyrosine kinase)
- DIPK2B (divergent protein kinase domain 2B)
- FLNB (filamin B)
- HDHD2 (haloacid dehalogenase like hydrolase domain containing 2)
- SLC39A14 (solute carrier family 39 member 14)
- MMEL1 (membrane metalloendopeptidase like 1)
- WNT5B (Wnt family member 5B)
- NLRC3 (NLR family CARD domain containing 3)
- FLT4 (fms related receptor tyrosine kinase 4)
- ACOT11 (acyl-CoA thioesterase 11)
- GFRA1 (GDNF family receptor alpha 1)
- PTPN22 (protein tyrosine phosphatase non-receptor type 22)
- LRP5 (LDL receptor related protein 5)
- NFIC (nuclear factor I C)
- ADGRF5 (adhesion G protein-coupled receptor F5)
- FBXL21P (F-box and leucine rich repeat protein 21, pseudogene)
- PHKA1 (phosphorylase kinase regulatory subunit alpha 1)
- PTPRB (protein tyrosine phosphatase receptor type B)
- ZC3H7B (zinc finger CCCH-type containing 7B)
- MAP3K1 (mitogen-activated protein kinase kinase kinase 1)
- SEMA6D (semaphorin 6D)
- NT5C1A (5'-nucleotidase, cytosolic IA)
- SLC23A2 (solute carrier family 23 member 2)
- MYRIP (myosin VIIA and Rab interacting protein)
- FNIP2 (folliculin interacting protein 2)
- PYCR1 (pyrroline-5-carboxylate reductase 1)
- ACSL6 (acyl-CoA synthetase long chain family member 6)
- SYT2 (synaptotagmin 2)
- PLCD4 (phospholipase C delta 4)
- SDK2 (sidekick cell adhesion molecule 2)
- KIAA1217 (KIAA1217)
- DENND5A (DENN domain containing 5A)
- CRISPLD2 (cysteine rich secretory protein LCCL domain containing 2)
- PDGFD (platelet derived growth factor D)
- SH3PXD2B (SH3 and PX domains 2B)
- DIP2B (DIP2 acetate--CoA ligase B (putative))
- SFMBT1 (Scm like with four mbt domains 1)
- HMCN1 (hemicentin 1)
- FLT1 (fms related receptor tyrosine kinase 1)
- MCC (MCC regulator of Wnt signaling pathway)
- DYSF (dysferlin)
- TBC1D5 (TBC1 domain family member 5)
- MYH11 (myosin heavy chain 11)
- HEPH (hephaestin)
- KLHDC7A (kelch domain containing 7A)
- CAPN2 (calpain 2)
- BMPR1B (bone morphogenetic protein receptor type 1B)
- EFR3B (EFR3 homolog B)
- KIF13B (kinesin family member 13B)
- ABCC9 (ATP binding cassette subfamily C member 9)
- ABCB1 (ATP binding cassette subfamily B member 1)
- VWF (von Willebrand factor)
- AMIGO1 (adhesion molecule with Ig like domain 1)
- FARP1 (FERM, ARH/RhoGEF and pleckstrin domain protein 1)
- KCNA1 (potassium voltage-gated channel subfamily A member 1)
- NIPA1 (NIPA magnesium transporter 1)
- CYP2J2 (cytochrome P450 family 2 subfamily J member 2)
- TIMP3 (TIMP metallopeptidase inhibitor 3)
- HR (HR lysine demethylase and nuclear receptor corepressor)
- ITPR3 (inositol 1,4,5-trisphosphate receptor type 3)
- MYOF (myoferlin)
- HIP1 (huntingtin interacting protein 1)
- DEPTOR (DEP domain containing MTOR interacting protein)
- DDHD1 (DDHD domain containing 1)
- RAP1GAP2 (RAP1 GTPase activating protein 2)
- CORO2A (coronin 2A)
- CYYR1 (cysteine and tyrosine rich 1)
- SH3BGRL2 (SH3 domain binding glutamate rich protein like 2)
- SPRING1 (SREBF pathway regulator in golgi 1)
- CLIC5 (CLIC family member 5)
- ERG (ETS transcription factor ERG)
- NPR1 (natriuretic peptide receptor 1)
- FN1 (fibronectin 1)
- KDR (kinase insert domain receptor)
- SDC3 (syndecan 3)
- ARHGEF26 (Rho guanine nucleotide exchange factor 26)
- NOTCH3 (notch receptor 3)
- ITGA6 (integrin subunit alpha 6)
- ZFP91 (ZFP91 zinc finger protein, atypical E3 ubiquitin ligase)
- OCLN (occludin)
- OGDHL (oxoglutarate dehydrogenase L)
- WWP1 (WW domain containing E3 ubiquitin protein ligase 1)
- OGDH (oxoglutarate dehydrogenase)
- TRAPPC10 (trafficking protein particle complex subunit 10)
- TDRKH (tudor and KH domain containing)
- CPT1A (carnitine palmitoyltransferase 1A)
- SLC24A2 (solute carrier family 24 member 2)
- NRP1 (neuropilin 1)

Set: Striatum RNA M52 Module (Salmon4) PMID26900923
Study: PMID:26900923
